Gene list: GSE233679 6 V 10 NICOTINAMIDE HUMAN
Species: Homo sapiens
Database: Enrichr library RummaGEO DrugPerturbations 2025
Study: GSE233679
Set type: genes differentially expressed after treatment with a drug or compound
Resource: https://rummageo.com/

Up-regulated or higher (1659):
A2M AADAC ABCA3 ABCB5 ABCC1 ABCC4 ABCC9 ABCF1 ABCG2 ABHD12 ABHD5 ABI3 ABLIM1 ABLIM3 ABTB3 ACACA ACAN ACD ACE ACE2 ACER2 ACKR3 ACSL5 ACSS1 ACSS2
ACTRT3 ACVRL1 ADAM23 ADAMTS18 ADAMTS2 ADAMTS4 ADAMTS9 ADAMTSL1 ADAT1 ADCY4 ADGRA3 ADGRF5 ADGRG1 ADGRL2 ADH5 ADM5 ADORA2A ADPRHL1 ADRB2 ADSS2 AFAP1L1 AFF3 AGAP9 AGBL5 AGO2
AGPAT4 AGPAT5 AHR AHRR AIF1L AJAP1 AK5 AKAP12 AKR1E2 AKR7A2 ALDH1A1 ALDH2 ALDH7A1 ALDOC ALPK3 AMACR AMOTL1 AMPD3 ANAPC13 ANGPT2 ANGPTL2 ANK1 ANKEF1 ANKH ANKRD13A
ANKRD18B ANKRD28 ANKRD33 ANKRD33B ANKRD40 ANKRD55 ANKRD6 ANO10 ANO2 ANO5 ANO6 ANP32A AP1S2 AP3M2 APBA1 APCDD1 APLN APLP2 APOL3 APP APPL2 ARFGEF3 ARGLU1 ARHGAP12 ARHGAP17
ARHGAP18 ARHGAP19 ARHGAP24 ARHGAP28 ARHGAP31 ARHGAP4 ARHGAP44 ARHGEF10L ARHGEF15 ARHGEF2 ARHGEF6 ARHGEF7 ARID5B ARL10 ARL15 ARL4C ARL4D ARLN ARMCX2 ARMCX4 ARMCX5-GPRASP2 ARMCX6 ARPC1A ARPIN-AP3S2 ARRB1
ARRB2 ARSI ASB5 ASB9 ASIC2 ASRGL1 ATAT1 ATG7 ATL1 ATP11A ATP2B1 ATP2B4 ATP8A1 ATP8B1 ATP9A ATXN3 AUTS2 AVL9 AVPR2 B3GALT1 B4GAT1 BAALC BACE2 BACH2 BATF3
BCAM BCAT1 BCL11B BCL6B BEND4 BEX3 BEX4 BID BIRC2 BIRC5 BLTP2 BMERB1 BMF BMX BRD8 BRK1 BTBD16 BTBD3 BTG1 BTG2 C10orf95 C11orf68 C11orf96 C12orf75 C14orf132
C14orf39 C1orf115 C1orf174 C1orf216 C1orf54 C1QTNF5 C1QTNF6 C20orf96 C2CD2 C2CD4B C3orf70 C4orf46 CA4 CA8 CAB39L CACHD1 CACNA1E CACNA2D4 CACNB3 CALCRL CALM1 CAMK1G CAMK2D CAMKK2 CAPN2
CARD16 CARD19 CARD8 CASP1 CASP10 CASP12 CASP2 CASP4 CASP6 CASP8 CASP9 CASZ1 CAV1 CAVIN2 CAVIN3 CAVIN4 CBX1 CCDC102B CCDC14 CCDC149 CCDC3 CCDC69 CCDC71L CCDC74B CCDC92
CCL14 CCL23 CCM2L CCND2 CCNG2 CCNI CCNJ CCNJL CCRL2 CCZ1B CD109 CD34 CD4 CD40 CD44 CD82 CD83 CD9 CD93 CDC14A CDCP1 CDH13 CDH5 CDHR1 CDIN1
CDIP1 CDK11A CDK15 CDK19 CDK2AP1 CDK4 CEACAM21 CENPH CEP170 CERK CETN2 CETP CFAP54 CFDP1 CFI CGNL1 CHKA CHN1 CHRM2 CHST1 CHST15 CIDEA CITED2 CKB CLDN11
CLDN5 CLDN7 CLEC14A CLEC1A CLEC1B CLEC9A CLIC6 CLIP2 CLMP CLSTN1 CLU CLXN CMIP CNKSR3 CNOT8 CNOT9 CNRIP1 COL12A1 COL15A1 COL27A1 COL5A3 COL6A1 COLEC12 COLGALT2 COPRS
CORIN CORO2B COTL1 CPA4 CPE CPEB2 CPED1 CPNE1 CPNE2 CPT1C CPXM1 CRABP2 CRACD CRACDL CRACR2B CREB3L2 CREBL2 CREBRF CREG2 CRTAC1 CRYBB2 CRYBG1 CRYL1 CSF2RB CSGALNACT1
CSMD3 CSNK2A2 CSRNP2 CSRP2 CST1 CSTB CTDSP2 CTHRC1 CTNNAL1 CTNNBIP1 CTSB CTSS CTTNBP2 CUL4A CX3CL1 CXCL2 CYB561 CYB5B CYFIP1 CYP1A1 CYP21A2 CYP27A1 CYP51A1 CYSTM1 CYTH1
CYTL1 CYYR1 DAB2 DAB2IP DACH1 DACH2 DAXX DAZAP2 DBI DBNDD1 DBNDD2 DCAF12L1 DCAF5 DCC DCHS1 DCUN1D3 DDAH2 DDB2 DDR2 DDX11 DDX59 DECR1 DENND11 DENND3 DEPP1
DES DGKD DGLUCY DHCR24 DHDDS DHPS DHTKD1 DHX57 DIAPH2 DIP2C DIPK1B DIPK2A DIPK2B DIRAS1 DIRAS3 DISC1 DKK3 DLAT DLL4 DMKN DMRTA1 DNAH5 DNAJC18 DNALI1 DNPEP
DOCK1 DOCK9 DOK6 DPF3 DPY19L4 DRD1 DSC3 DSCAM DSTN DTNA DTWD1 DTX4 DUS4L DUSP10 DUSP14 DUSP4 DUSP5 DUSP6 DYNC1I2 DYNC2H1 DYNLT5 DYRK2 DYRK3 DYSF DZIP1
E2F8 EBF1 EBF4 ECHS1 ECI2 ECM1 EDNRA EDNRB EEPD1 EFCC1 EFNA1 EFS EGFR EHD3 EIF2B2 EIF3C EIF3F ELAPOR2 ELFN2 ELMO1 ELOVL4 ELOVL6 ELP5 EMCN EML1
EMP1 EMP2 ENO2 ENPP1 ENPP2 ENTPD1 EPB41 EPB41L4A EPB41L4B EPHA4 EPHX4 ERAP1 ERC2 ERCC6L EREG ERG ESAM ESM1 ETFBKMT ETV1 ETV4 EVA1A EXOC2 EXOC3L1 EXOC6
EXT1 EYA4 F11R F2R F7 FABP4 FABP5 FADS2 FADS6 FAM107A FAM107B FAM110D FAM124A FAM124B FAM131B FAM13A FAM162B FAM167B FAM169A FAM171A1 FAM171A2 FAM171B FAM180A FAM20C FAM241A
FAM3D FAM78A FAR2 FAXDC2 FBXL2 FBXW8 FCGRT FCHSD2 FCRLA FDFT1 FDPS FERMT3 FES FGD5 FGF5 FGFR1 FILIP1 FKBP1A FLCN FLG FLRT3 FLT1 FLT4 FMN1 FMN2
FMNL3 FMOD FN3K FNDC1 FNIP2 FOCAD FOLH1 FOSL1 FOXD1 FOXF1 FOXF2 FOXL1 FOXP1 FOXP2 FOXRED2 FRAT1 FRAT2 FRG2C FRMD3 FRMD4B FRY FST FXYD6-FXYD2 FYN FZD1
FZD4 FZD7 G0S2 GABARAP GABBR1 GABRA2 GABRB1 GABRP GALNT18 GALNT6 GANAB GAS2L3 GASK1B GBP2 GBP4 GBX2 GCNT2 GCNT4 GDE1 GDF11 GDF5 GDPD5 GFOD2 GFPT2 GHR
GID8 GIMAP1 GIMAP2 GIMAP4 GIMAP5 GIMAP6 GIMAP7 GIMAP8 GIPC2 GIPC3 GJB7 GJD3 GLCCI1 GLCE GLI3 GLUL GMFG GMNN GMPR GNA14 GNE GNG2 GNL1 GNS GOLGA6L9
GPAT3 GPC2 GPC6 GPM6B GPR137C GPR146 GPR161 GPR162 GPR176 GPR37 GPR85 GPRIN1 GPRIN3 GPX3 GPX4 GPX8 GRAMD1C GRAP GREM1 GREM2 GRID1 GRK5 GRM3 GSDMC GSDMD
GSTT2 GTF2H2 GTF2H2C GTF3A H1-0 H2AZ1 H6PD HAPLN4 HAS2 HAUS1 HBEGF HCLS1 HDAC1 HDAC2 HDAC5 HDAC9 HECW2 HEY1 HGSNAT HHEX HID1 HIP1 HLA-DRB1 HLA-E HLX
HMGB3 HMGCR HMGCS1 HMOX1 HNRNPUL2 HOPX HOXA1 HOXA10 HOXA2 HOXA4 HOXA5 HOXA6 HOXA7 HOXA9 HOXB3 HOXB4 HOXB5 HOXB6 HOXB7 HOXB9 HPCAL1 HPDL HPS3 HS1BP3 HS3ST3B1
HSD11B1 HSD17B14 HSD17B2 HSPA12A HSPA12B HTR7 HTRA1 HTRA3 HYAL2 ICA1 ICAM2 ID2 IDH1 IDI1 IFT122 IFT57 IGF2BP3 IGFBP2 IL13RA1 IL15RA IL17RE IL31RA IL32 IL33R IL3RA
IL4I1 IL7R ILF2 ILRUN IMMT ING4 INHBA INHBB INKA1 INKA2 INO80C INPP5D INSIG1 IPMK IPO9 IRAK4 IRF1 IRF6 IRX2 ITGA10 ITGA6 ITGA8 ITPKB ITPR3 ITPRID2
ITPRIPL1 ITPRIPL2 IVNS1ABP JADE3 JAG2 JAK1 JAKMIP2 JAM2 JCAD KALRN KAT6B KAZN KCNE3 KCNE4 KCNF1 KCNH8 KCNJ2 KCNJ8 KCNMA1 KCNN2 KCNS3 KCTD3 KDR KHK KIAA0040
KIF15 KIF21B KIF3C KIF4A KITLG KLHL24 KLHL3 KLHL6 KRABD2 KRT19 KRT3 KRT80 KSR2 L3MBTL3 LAMA4 LAMB3 LAMC1 LAPTM5 LAYN LBR LCP2 LDB2 LDLRAD3 LEF1 LEPROT
LGALS1 LGALS3 LHX6 LIAT1 LIF LIMCH1 LIN7A LIPG LMBR1 LMNB1 LMO2 LMO4 LONRF1 LONRF3 LOXL2 LPAR1 LPCAT4 LPIN1 LPIN2 LRATD1 LRCH2 LRFN5 LRP8 LRRC1 LRRC17
LRRC20 LRRC28 LRRC32 LRRC55 LRRC70 LRRC8C LRRN1 LRRTM2 LSAMP LSM2 LTBP1 LURAP1L LXN LY6K LYL1 LYPD6 LYST LYVE1 LZTS1 MAB21L2 MAF MAGEH1 MALL MAMDC2 MAML3
MAN1A1 MAN1C1 MAP2K3 MAP2K6 MAP3K20 MAP3K3 MAP3K5 MAP4K2 MAP4K4 MAPK13 MARCHF8 MARCHF9 MARCKSL1 MAST4 MB21D2 MCAM MCF2L MCTP1 MDFIC MEAF6 MEAK7 MEF2C MEGF9 MEIS1 MEIS2
MEOX2 MERTK METAP1 METTL9 MEX3A MEX3B MFGE8 MFHAS1 MFNG MGAT4A MGLL MGP MGST3 MINDY4 MIS18A MLIP MLPH MMD MMEL1 MMP1 MMP10 MMP7 MMRN1 MMRN2 MOSMO
MOXD1 MPP3 MPZL2 MRC1 MRGPRF MRPS16 MRTFB MS4A10 MSANTD3 MSANTD3-TMEFF1 MSI2 MSMO1 MSMP MTCL2 MTFR1L MTHFD2L MTIF3 MTMR4 MTSS1 MTUS1 MUSK MXRA5 MXRA8 MYLIP MYLK
MYO10 MYO1B MYO1D MYO5A MYO5C N4BP3 NACAD NALF1 NAMPT NANOS3 NASP NAV3 NBPF10 NBPF15 NBPF26 NBPF8 NCAM1 NCAPG NCKAP5 NDN NDNF NDP NDRG1 NDST3 NDUFA6
NEO1 NETO2 NEURL1B NFATC2 NFIL3 NFKBIA NFYA NHSL2 NIBAN1 NIN NINJ1 NIPSNAP1 NIPSNAP2 NKAIN3 NKX6-1 NLGN1 NLGN4Y NLRC3 NLRP1 NLRP10 NLRP12 NMBR NME7 NMNAT2 NMT2
NNAT NNT NOD1 NOMO1 NOSTRIN NOTCH2NLR NOTCH3 NOTCH4 NOVA2 NPBWR1 NPFFR2 NPR1 NPRL3 NR1D1 NR1D2 NR3C2 NR4A3 NR5A2 NRARP NRBP1 NRG1 NRG2 NRIP3 NRK NRN1
NRROS NSD2 NSDHL NTAN1 NTAQ1 NTNG2 NTSR1 NUAK2 NUDT10 NUDT14 NUDT3 NUDT4 NUP54 NXN OAF OAZ2 OCA2 OCLN OLFM2 OLFML3 OPN3 OR1B1 ORAI2 OSBP2 OSCP1
OSR1 OXSR1 P2RX4 P2RY1 P2RY2 PABIR2 PAG1 PALD1 PALMD PAMR1 PAQR5 PAQR8 PARP1 PARVB PAX9 PCDH1 PCDH12 PCDH17 PCDH18 PCDH7 PCDHGA10 PCDHGA6 PCDHGB5 PCDHGB7 PCDHGC3
PCOLCE PCSK1 PCSK9 PCYT2 PDCD7 PDCL PDE2A PDE3B PDE4B PDE5A PDE7A PDE7B PDGFB PDGFRB PDIA5 PDPK1 PDPR PDZD2 PDZRN3 PECAM1 PEX6 PFKFB3 PFKFB4 PFN2 PGAP4
PGF PGPEP1 PHC2 PHETA2 PHEX PHF1 PHGDH PHLDA1 PIANP PIK3C2B PIK3CG PIK3R3 PIM3 PIMREG PIP4K2B PIP4P1 PIR PITPNC1 PITPNM3 PKD1L1 PKHD1L1 PKIG PKN1 PKNOX1 PLA2G3
PLA2G4C PLAG1 PLAU PLAUR PLCB1 PLCB2 PLCB4 PLCG2 PLD2 PLEKHA6 PLEKHG1 PLEKHG4 PLEKHG4B PLEKHO1 PLIN2 PLPP3 PLPPR4 PLPPR5 PLXNA4 PM20D2 PNPLA3 POLD3 PON3 POPDC1 POPDC3
POU2F2 POU4F1 PPARG PPFIBP1 PPIAL4G PPM1F PPM1L PPP1R12A PPP1R15A PPP1R16B PPP1R9A PPP2R3A PPP2R5A PPY PRCP PRDM1 PRDM16 PREX1 PREX2 PRKAA2 PRKAG2 PRKAR2B PRKCA PRKCE PRKCH
PRKCSH PRKG1 PRKRA PROCR PRPH2 PRR29 PRRT2 PRRX1 PRRX2 PRSS12 PRSS3 PRTFDC1 PRXL2A PSMB7 PTCHD4 PTGER2 PTGER3 PTGER4 PTGFR PTK2 PTN PTOV1 PTP4A2 PTP4A3 PTPN13
PTPRD PTPRE PTPRF PTPRN PTPRN2 PTPRQ PXDN PYGB QPCT QPRT RAB13 RAB15 RAB38 RAB3B RAB5B RABGAP1 RAI1 RAI14 RALB RALGAPA2 RALGPS2 RAMP2 RAPGEF1 RAPGEF2 RAPGEF3
RAPGEF4 RAPGEF5 RARG RASA3 RASAL3 RASGRF2 RASGRP3 RASIP1 RASL10B RASL12 RASSF2 RASSF3 RAVER2 RBFOX2 RBL2 RBM24 RBMX RBP4 RCAN1 RCAN3 RCBTB1 RCN1 RDH11 REC8 REEP2
RELL1 RELN REPS1 RFLNB RFTN2 RFX3 RFX8 RGCC RGMB RGS3 RGS5 RGS7BP RHOJ RHPN1 RICTOR RIN2 RNASE1 RNASE3 RND1 RNF114 RNF115 RNF128 RNF138 RNF144A RNF144B
RNF145 RNF146 RNF152 RNF180 RNF182 RNF2 RNF5 RNF7 ROBO1 ROBO2 ROBO4 RORA RP1L1 RPE65 RPH3AL RPL3 RPS14 RPS6KA1 RPS6KA3 RPS6KA5 RPS6KA6 RRAGB RTF1 RTN4 RUNX3
S100A13 S100A3 S100A4 S100A6 S1PR1 SALL2 SAMD12 SAMD4A SAMD5 SASH1 SATB1 SATB2 SAV1 SBK1 SBSN SCAMP3 SCARA3 SCARF1 SCD SCHIP1 SCIMP SCML1 SCN10A SCN11A SCN1B
SCN5A SCN8A SCRN1 SCUBE3 SDC1 SDC2 SDCBP SDHA SDR42E1 SECISBP2 SELE SELENBP1 SELENOP SEMA3A SEMA3F SEMA3G SEMA5A SEMA6A SEMA6B SEMA6C SEMA6D SEMA7A SEPTIN5 SERPINB6 SERPINB7
SERPINB8 SERPINB9 SETBP1 SFMBT2 SFRP1 SFRP2 SFTPD SGIP1 SH2B3 SH2D3C SH3BGRL2 SH3BP2 SH3BP5 SH3RF3 SH3TC2 SHANK1 SHANK2 SHANK3 SHC2 SHCBP1L SHE SHISA3 SHROOM3 SHROOM4 SIGLEC15
SIPA1L2 SIX1 SIX4 SKAP2 SLAIN1 SLC12A6 SLC14A1 SLC16A13 SLC1A1 SLC1A4 SLC22A17 SLC25A13 SLC25A21 SLC2A3 SLC35E2B SLC36A4 SLC38A1 SLC38A6 SLC3A1 SLC40A1 SLC45A2 SLC4A4 SLC4A8 SLC5A3 SLC6A15
SLC7A14 SLC7A7 SLC8A1 SLC9A9 SLF2 SLFN13 SLFN5 SLITRK2 SLITRK4 SLITRK5 SMAD1 SMAD3 SMAGP SMARCA1 SMARCE1 SMOC1 SMPDL3A SMURF2 SNAI2 SNAP25 SNAPC5 SNCA SNCAIP SNN SNRK
SNRPA1 SNTB1 SNTB2 SNX10 SNX18 SNX9 SOAT2 SOBP SOCS2 SOCS3 SOCS5 SOCS6 SOD2 SOD3 SORBS2 SORD SOX11 SOX18 SOX5 SOX7 SOX9 SPAG5 SPARCL1 SPATA13 SPATA6L
SPATC1L SPATS2L SPINK5 SPNS1 SPNS2 SPOCD1 SPRED2 SPRY2 SPRY4 SPTA1 SPTBN2 SPTLC2 SQLE SQSTM1 SREBF2 SRGAP2 SSBP2 SSBP3 SSTR1 ST13 ST6GAL1 ST6GALNAC3 ST8SIA4 STAB1 STARD3NL
STARD8 STARD9 STC1 STEAP1 STEAP1B STEAP2 STING1 STK17A STK17B STK32B STMN1 STMN3 STPG1 STX1B STX3 STX6 SULF2 SULT1C4 SV2A SVIL SWT1 SYAP1 SYBU SYNE3 SYNJ2
SYNM SYNRG SYPL2 SYT1 SYT12 SYT16 SYTL2 TACC2 TACSTD2 TAF1 TAL1 TANK TBC1D1 TBC1D14 TBC1D17 TBC1D30 TBC1D3L TBC1D8 TBC1D9 TBX1 TBX2 TBX3 TBX5 TBXAS1 TCF21
TCF7 TCF7L2 TDRD10 TEAD2 TEF TENM3 TENT5C TESC TFEC THAP10 THSD1 THSD7A TIE1 TIMP3 TIPE1 TJP2 TLK2 TLL1 TLR6 TM4SF1 TM4SF18 TMC6 TMC7 TMCC3 TMEFF2
TMEM108 TMEM120A TMEM132B TMEM140 TMEM158 TMEM163 TMEM177 TMEM185B TMEM191B TMEM200C TMEM255B TMEM26 TMEM273 TMEM35A TMEM39B TMEM47 TMEM88 TMEM97 TMSB15B TNFAIP2 TNFAIP8 TNFRSF10C TNFRSF10D TNFRSF14 TNFRSF19
TNFRSF1B TNFRSF6B TNFSF10 TNFSF18 TNNC1 TOP1 TOX2 TP53BP1 TP53I11 TP53INP1 TP53INP2 TPD52 TPGS1 TRERF1 TRHDE TRIB1 TRIM2 TRNP1 TRPA1 TRPC3 TRPC6 TRRAP TSC22D1 TSHZ1 TSLIG1
TSPAN12 TSPAN15 TSPAN18 TSPAN7 TSPYL5 TTC29 TTLL11 TUB TUBA1A TULP3 TUNAR TUSC3 TUT7 TXNDC5 UACA UBAC1 UBB UBD UBE2E1 UBE2E3 UBE2R2 UBE4B UCP2 USF1 USHBP1
USP13 USP3 USP44 USP51 UST VAMP5 VAMP8 VASH1 VASH2 VAT1L VAV3 VCL VEGFC VEZF1 VHL VIM VPS16 VPS37B VSIG10 VSTM4 VWA5A VWF WASF2 WBP4 WDFY2
WDFY4 WDR17 WDR19 WDR82 WDR91 WIPI2 WLS WNT16 WNT5A WSCD1 WWC1 WWOX WWP1 XIRP2 XPO7 XRRA1 XYLT1 YAE1 YAP1 YEATS4 YPEL2 YWHAE YWHAQ ZBED1 ZCCHC9
ZDHHC4 ZDHHC7 ZEB1 ZEB2 ZKSCAN2 ZMAT1 ZMYM3 ZNF117 ZNF217 ZNF22 ZNF281 ZNF286A ZNF3 ZNF366 ZNF385D ZNF436 ZNF449 ZNF492 ZNF519 ZNF521 ZNF532 ZNF541 ZNF608 ZNF618 ZNF664
ZNF697 ZNF761 ZNF804A ZNF853 ZNRF1 ZSCAN2 ZSWIM5 ZSWIM6 ZSWIM7

Down-regulated or lower (1647):
ABAT, ABCA8, ABCB11, ABCB6, ABHD14B, ABHD4, ABI3BP, ABTB2, ACOX2, ACSL1, ACTA2, ACTBL2, ACTG1, ACTR3, ADA, ADAM10, ADAM12, ADAM19, ADAM9, ADAMTS1, ADAMTS15, ADAMTS6, ADAMTSL3, ADAMTSL5, ADAR,
ADARB1, ADCY7, ADCY8, ADCY9, ADD3, ADGRE5, ADGRL3, ADGRL4, ADI1, ADIPOR1, ADM2, ADORA2B, ADPGK, ADRA1B, AFAP1, AFF1, AGFG1, AGPS, AGTPBP1, AHCY, AIFM2, AJUBA, AK1, AK4, AKR1B1,
ALCAM, ALDH1A2, ALDH1A3, ALDH1B1, ALDH1L2, ALDH3A2, ALDH5A1, AMFR, AMIGO2, ANGPT1, ANGPTL4, ANK3, ANKFY1, ANKLE2, ANKRD1, ANKRD44, ANKRD50, ANKRD52, ANOS1, ANP32B, ANPEP, ANTXR1, ANXA10, ANXA4, ANXA5,
ANXA6, AOPEP, AP1G2, AP1S3, AP4E1, APBB2, APCDD1L, APLP1, APMAP, APOBEC3A_B, APOL2, ARAP2, ARCN1, AREG, AREL1, ARF4, ARF6, ARFGEF2, ARHGAP10, ARHGAP29, ARHGAP35, ARHGAP9, ARHGDIB, ARHGEF10, ARHGEF18,
ARHGEF26, ARHGEF3, ARHGEF5, ARHGEF7, ARMC8, ARNT2, ARPC4-TTLL3, ARRDC1, ARRDC4, ARSK, ART4, ASAP1, ASAP2, ASB1, ASL, ASNS, ASPHD1, ASPN, ASS1, ATF4, ATF6, ATG13, ATP10D, ATP13A2, ATP13A3,
ATP1A4, ATP2A3, ATP2C1, ATP6V1D, ATRN, ATXN1, AZIN2, B3GALNT1, B3GALT2, B3GNT2, B3GNT5, B4GALT1, BABAM2, BAMBI, BASP1, BCAS4, BCL2L13, BDNF, BET1, BEX2, BGN, BHLHA15, BHLHE40, BICC1, BIN1,
BLTP3A, BLVRB, BLZF1, BMPR1A, BMS1, BNC1, BOK, BPNT1, BRI3BP, BTN2A1, C15orf61, C19orf44, C1orf198, C1QTNF1, C22orf42, C2CD2L, C3, C3AR1, C5orf15, C5orf46, C6orf132, CA12, CA2, CABLES1, CACNA1C,
CACNA2D1, CACNG8, CACUL1, CADM3, CALCOCO2, CALD1, CALR, CALU, CAP1, CAPRIN1, CAPRIN2, CAPZB, CARD11, CARD6, CARMIL1, CARS2, CASTOR1, CASTOR2, CCDC196, CCDC47, CCDC6, CCDC68, CCDC8, CCDC80, CCDC85A,
CCL20, CCL26, CCL5, CCN2, CCNA1, CCND3, CCNYL1, CCPG1, CCT3, CCZ1B, CD200, CD24, CD274, CD58, CDC20, CDC42EP2, CDC42EP3, CDC42SE1, CDH10, CDH11, CDH2, CDH6, CDH8, CDK12, CDK14,
CDK17, CDK6, CEACAM19, CECR2, CELSR1, CEMIP, CEMIP2, CENPN, CEP120, CEPT1, CERCAM, CERS6, CFAP251, CFH, CFLAR, CGREF1, CHMP2A, CHST3, CHST7, CHSY1, CITED4, CKAP4, CLCN5, CLDN1, CLDN14,
CLIC3, CLIC4, CLMN, CLN5, CLN6, CLPTM1L, CLSTN2, CLTCL1, CMBL, CMC2, CMKLR2, CMPK2, CMTM4, CNGA1, CNN1, CNN2, CNTN1, CNTNAP3B, COBLL1, COL11A1, COL1A2, COL21A1, COL22A1, COL3A1, COL4A1,
COL4A2, COL4A4, COL4A5, COL5A1, COL5A2, COL8A1, COL8A2, COLGALT1, COMT, COPG2, COPS8, COPZ2, CORIN, CORO2A, COX20, CPA4, CPEB4, CPNE7, CPPED1, CPT1A, CPT2, CRACR2A, CREG1, CRIM1, CRLF1,
CRTAP, CRYZ, CSF1, CSGALNACT2, CSMD2, CSNK1G1, CSRP1, CTDSPL, CTPS1, CTSZ, CXADR, CXCL10, CXCL8, CXXC1, CYB5R1, CYB5R2, CYBRD1, CYP26B1, CYP2S1, CYP4V2, CYRIA, CYRIB, DAAM1, DAPK1, DAW1,
DCAKD, DCBLD1, DCLK1, DCN, DCUN1D4, DDAH1, DDHD1, DDIT4, DDX49, DDX51, DDX60, DDX60L, DEGS1, DEMA1, DENND2D, DEPDC7, DERA, DESI2, DFFA, DGKI, DHDDS, DHRS3, DHRS7, DHRS9, DIABLO,
DIAPH1, DIAPH3, DICER1, DIMT1, DIO2, DIP2B, DIS3L, DIXDC1, DKC1, DKK1, DLC1, DLG1, DLX1, DMD, DNAH1, DNAH8, DNAJA3, DNAJB11, DNAJB12, DNAJB4, DNAJB9, DNAJC1, DNAJC10, DNAJC12, DNAJC15,
DNAJC25, DNAJC3, DNAJC6, DNASE1L1, DNASE2, DNM1L, DOCK5, DOK1, DOK4, DOK7, DPEP2, DPH2, DPH6, DPP10, DPP4, DPP9, DPYSL3, DRP2, DSC3, DSE, DSG2, DSG3, DTNB, DTX3L, DUSP12,
DUT, EBF2, EBF3, EBI3, EBNA1BP2, ECHDC2, ECPAS, EDA, EDA2R, EDEM1, EDIL3, EDN1, EFNA5, EGF, EGFLAM, EGLN1, EHHADH, EIF2AK3, EIF2AK4, EIF3K, EIF4EBP2, ELOA, EMB, EMC1, EMC7,
EMD, EME2, EML2, EML4, ENAH, ENC1, ENDOD1, ENOSF1, ENOX1, ENTPD7, EPB41L1, EPB41L2, EPB41L3, EPCIP, EPDR1, EPG5, EPHA2, EPHA3, EPHB6, EPPK1, EPS15L1, EPS8, EPS8L2, EPSTI1, ERAP2,
ERBB2, ERCC6, ERGIC2, ERI1, ERLEC1, ERLIN1, ERMP1, ERO1A, ERP44, ERRFI1, ESPL1, ETFB, EVI5, EXOC6B, EXT2, EZR, F2RL1, F2RL2, F3, FAH, FAM111A, FAM120A, FAM120B, FAM177A1, FAM3C,
FAM90A11, FASN, FASTKD4, FAT1, FAT4, FBLIM1, FBLN2, FBLN5, FBN1, FBN2, FBXL13, FBXL18, FBXO32, FBXO36, FERMT2, FERRY3, FGD4, FGD6, FGF13, FGL2, FHL2, FIBIN, FIBP, FILIP1L, FKBP5,
FKTN, FLII, FLNB, FLVCR2, FMNL3, FMR1, FN1, FNBP1, FNBP1L, FNDC3B, FOSL2, FOXC1, FOXG1, FOXN3, FOXO3, FOXS1, FPR3, FRMD6, FRMPD4, FRS2, FSTL1, FSTL3, FTH1, FUCA1, FUT8,
FXYD5, FZD8, GAB3, GABBR2, GABPB2, GABRE, GADD45A, GADD45B, GALC, GALNT10, GALNT2, GALNT3, GAREM1, GARS1, GART, GATA3, GATA4, GATA6, GBP1, GCNT1, GDAP1L1, GDF6, GDNF, GFM2, GFUS,
GGACT, GGCX, GGT5, GHITM, GK5, GLG1, GLIPR1, GLIPR2, GLMN, GLP2R, GLRX, GLS2, GMPR2, GNB5, GOLGA3, GOLGA8B, GOLIM4, GOLM1, GPAT2, GPC4, GPHN, GPR107, GPR150, GPR158, GPR65,
GPR87, GPRC5A, GPRC5B, GPRC5C, GPX7, GRAMD2B, GRIA3, GRIK5, GRIN2D, GSPT1, GSTM1, GSTT2B, GTF2B, GTPBP4, GUCY1A2, GUK1, GULP1, GXYLT1, H3-3B, H3-7, HACD1, HAND2, HAPLN1, HAS3, HCAR2,
HCCS, HEG1, HEPH, HERC6, HERPUD1, HFE, HHAT, HHIP, HHIPL1, HIF3A, HIRIP3, HIVEP1, HIVEP2, HLA-F, HMGA2, HOMER1, HOMER2, HOOK2, HOXD3, HOXD8, HOXD9, HPD, HPS5, HRCT1, HRNR,
HS6ST1, HSD17B10, HSF2BP, HSP90B1, HSPA5, HSPB8, HSPD1, HYAL3, HYOU1, IARS1, IARS2, ICAM1, IFFO2, IFI27L2, IFI30, IFI35, IFI44, IFI44L, IFI6, IFIT1, IFIT3, IFIT5, IFITM1, IFITM10, IFITM2,
IFITM3, IFNAR2, IFNGR2, IFT46, IGF1R, IGF2, IGF2R, IGFBP3, IGFBP7, IGSF3, IKBIP, IKBKE, IKZF2, IL1A, IL1B, IL1R1, IL1RAP, IL20RB, IMPA1, IMPA2, IPPK, IRAK3, IRF9, IRGQ, IRS2,
ISCA1, ISG15, ISOC1, ITGA11, ITGA2, ITGA4, ITGAV, ITGB5, ITGB8, ITIH3, ITM2A, ITM2B, ITPK1, ITPR1, ITPR2, ITPRIP, ITSN1, JADE1, JADE2, JAG1, JAGN1, JARID2, JDP2, JMJD4, JPT2,
JTB, KBTBD11, KBTBD8, KCNG2, KCNH1, KCNH5, KCNK6, KCNQ5, KCNS1, KCNT2, KCTD1, KCTD14, KCTD16, KCTD20, KDM4C, KEL, KIF20B, KIF21A, KIF26B, KIRREL1, KLF5, KLHL26, KLHL4, KLRG2, KPNA6,
KRABD1, KRT17, KRT18, KRT7, KRT8, KRT81, KRT86, KRTAP11-1, KRTAP4-8, KSR1, L3HYPDH, LACTB, LAMA2, LAMA4, LAMC2, LAMP2, LANCL1, LANCL2, LARGE1, LARP1, LARP4, LARP4B, LARS2, LASP1, LATS2,
LDHA, LEMD3, LENG9, LFNG, LGMN, LGR4, LHFPL2, LILRB1, LIMA1, LIMS1, LIMS4, LIN28A, LIPH, LITAF, LMAN2L, LMCD1, LMO7, LMTK2, LNPEP, LNX1, LOC102724428, LOX, LOXL3, LPCAT2, LPIN3,
LPXN, LRP10, LRP12, LRP5, LRP6, LRRC15, LRRC19, LRRC38, LRRC59, LRRFIP1, LRRK2, LTBP3, LTC4S, LUM, LUZP1, LYNX1, LYPD1, M6PR, MAB21L1, MAK16, MAML2, MAN2A1, MAOA, MAP1B, MAP1LC3B,
MAP2K1, MAP2K4, MAP3K6, MAP4K3, MAP6, MAPRE2, MAPRE3, MARCHF1, MARCHF10, MARCHF4, MARCHF5, MATN2, MBOAT2, MBTPS2, MCC, MCFD2, MCL1, MCUB, MDFI, MEDAG, MEF2A, MEGF6, MELTF, MESD, MEST,
METRN, METTL2A, MFAP2, MFAP3L, MFAP4, MFAP5, MFSD1, MGAM, MGARP, MIA, MICAL2, MICAL3, MICB, MID2, MIDEAS, MIGA1, MINDY2, MLLT11, MMGT1, MMP19, MMP2, MN1, MOGAT1, MOGAT2, MOGS,
MOK, MON2, MORF4L2, MPC2, MPPE1, MPZ, MPZL1, MRPL17, MRPL18, MRPL3, MRPL37, MRPL52, MRPS7, MRTFA, MSRB3, MT1X, MTCL1, MTDH, MTHFD2, MTR, MTX2, MX1, MX2, MXD1, MXD4,
MYADM, MYB, MYD88, MYH1, MYH10, MYH13, MYH2, MYH4, MYH8, MYL12A, MYL12B, MYL6, MYL9, MYO15B, MYO18B, MYPN, MYRF, NAAA, NAALADL2, NANOS1, NANS, NAP1L3, NAV1, NAV2, NBPF10,
NCAM2, NCOA3, NCR3LG1, NCSTN, NDFIP1, NDFIP2, NDST2, NDUFA2, NDUFAF1, NDUFC2, NEBL, NECAB3, NECAP1, NEDD9, NEGR1, NEK11, NEK6, NEK7, NEK9, NEMP2, NF2, NFATC3, NFE2L1, NFE2L2, NFIA,
NFIB, NFYB, NGF, NGLY1, NHSL1, NIPA1, NIPAL1, NIPAL4, NKAIN2, NKIRAS1, NLGN4X, NME6, NOC3L, NOLC1, NOMO2, NOP2, NOTCH2, NOTCH2NLB, NPAS1, NPC2, NPIPA2, NPIPA8, NPIPB15, NPIPB5, NPRL2,
NPTN, NPTX2, NPTXR, NPY4R2, NQO2, NR2F1, NR3C1, NRBP2, NRCAM, NRP2, NRXN3, NSG1, NSUN6, NT5C1B-RDH14, NT5DC1, NUAK1, NUDT16, NUTM1, NXF3, NYNRIN, OAS1, OASL, OCIAD1, OCIAD2, ODAPH,
OGFRL1, OPHN1, OSBPL3, OSGIN2, OSMR, OSTC, OSTM1, OTOGL, OXGR1, OXTR, P2RX5, P3H4, P4HA1, P4HA3, P4HB, PABPC4, PACS1, PADI2, PALLD, PAPOLB, PAPPA, PAPSS2, PARD3, PARP12, PARP9,
PAWR, PBX3, PCDH10, PCDH9, PCDHA4, PCDHB11, PCED1B, PCGF5, PCK2, PCNX4, PCYOX1L, PDCD1, PDCD11, PDCD1LG2, PDE10A, PDE12, PDE1C, PDE4DIP, PDGFC, PDGFRA, PDHX, PDIA3, PDLIM3, PDLIM5, PDPN,
PEA15, PEAK1, PEG10, PELI1, PER1, PEX19, PEX3, PFKP, PGK1, PGM1, PGM2L1, PGRMC1, PGRMC2, PHACTR2, PHF10, PHLDB2, PI4K2A, PICALM, PIEZO2, PIGG, PIGS, PIK3C2A, PINK1, PIP4K2C, PIP5K1A,
PITX2, PIWIL2, PKDCC, PKP2, PLA2G15, PLA2G4A, PLAAT3, PLAGL1, PLAT, PLEC, PLEK2, PLEKHA2, PLEKHG3, PLEKHG6, PLK2, PLK3, PLOD2, PLP2, PLPBP, PLPP4, PLPP5, PLS1, PLSCR1, PLSCR3, PLSCR4,
PLXDC2, PLXNA2, PLXNB2, PLXNB3, PLXNC1, PLXND1, PMEPA1, PMP22, PNKD, PNMA2, PNMA8A, PNPLA4, PNPO, PNPT1, PODN, POFUT1, POFUT2, POGLUT1, POGLUT2, POLK, POLR1B, POLR1D, POLR3A, POLR3G, POMK,
PON2, POSTN, POTEF, POU2F1, PPFIA1, PPFIBP2, PPIB, PPIL1, PPP1R13L, PPP1R14A, PPP1R3C, PPP3CA, PPP4R1, PPT1, PRAG1, PRG2, PRICKLE1, PRICKLE2, PRKCD, PRKCG, PRKCI, PRMT3, PRMT5, PRNP, PROSER2,
PRR15, PRR5L, PRRG1, PRSS23, PRUNE2, PSAT1, PSD3, PSD4, PSMB1, PSMB2, PSMG1, PSPH, PSTPIP2, PTDSS1, PTGDS, PTGES2, PTGFRN, PTGIS, PTGS1, PTGS2, PTK2B, PTPMT1, PTPN1, PTPN14, PTPN20,
PTPRB, PTPRJ, PTPRK, PTPRU, PTTG1IP, PTX3, PVR, PWWP3B, PXYLP1, PYGL, PYROXD2, QSOX2, RAB11FIP1, RAB22A, RAB30, RABGGTB, RAC2, RAD23B, RAD51C, RAPH1, RARA, RARRES1, RASA2, RASSF8, RBKS,
RBM18, RBM3, RBMS1, RC3H2, RCAN2, RDH14, RECK, RECQL5, RELCH, RESF1, REXO2, REXO4, RFLNA, RFTN1, RFX2, RGPD1, RGS11, RGS2, RGS4, RHBDF2, RHD, RHOBTB3, RHPN2, RIC1, RIMS1,
RNASEL, RNF121, RNF150, RNF167, RNF207, RNF43, RORA, RPL22L1, RPL27A, RPL28, RPL9, RPLP2, RPN1, RPP25, RPS26, RPS6KA2, RPSA2, RRAS, RRAS2, RRBP1, RSPH3, RSPH4A, RSPRY1, RTCA, RUNX1,
S100A11, SACK1F, SACK1G, SACK1H, SAMD9, SAMD9L, SBDS, SCAMP5, SCARB2, SCARF2, SCG2, SCGB1D1, SCLT1, SCO2, SDSL, SEC11C, SEC14L1, SEC14L2, SEC22B, SEC23B, SEC24D, SEC31A, SEC61A1, SEL1L, SEL1L3,
SELENOF, SELENOM, SELENOS, SELENOT, SEMA3C, SEMA3D, SEMA3E, SEMA4F, SEPTIN6, SERAC1, SERBP1, SERP1, SERPINE1, SERPINE2, SERPINF1, SERPING1, SETD3, SETD6, SETD7, SFRP4, SFXN2, SGK1, SGMS1, SGMS2, SGPL1,
SGPP1, SH2D4A, SH3D19, SH3RF2, SHC3, SHOX2, SIDT2, SIL1, SIM2, SIMC1, SIPA1L1, SIRAL2, SIRPA, SIX2, SKIC8, SKIL, SLAMF7, SLAMF9, SLC10A3, SLC12A8, SLC16A1, SLC16A3, SLC16A9, SLC19A2, SLC1A3,
SLC20A2, SLC22A15, SLC22A23, SLC22A3, SLC22A31, SLC22A4, SLC22A5, SLC25A20, SLC25A21, SLC25A37, SLC25A4, SLC26A2, SLC2A1, SLC2A11, SLC30A1, SLC30A4, SLC35F3, SLC35F6, SLC35G2, SLC37A1, SLC38A1, SLC38A3, SLC39A11, SLC39A14, SLC39A6,
SLC3A2, SLC44A1, SLC46A3, SLC4A1AP, SLC67A2, SLC71A2, SLC7A1, SLC7A2, SLC7A5, SLC7A6, SLC8A2, SLFNL1, SLIT2, SLIT3, SLTM, SLX9, SMAD2, SMAD7, SMARCA2, SMC6, SMIM20, SMIM29, SNAI1, SNX24, SNX7,
SORT1, SOWAHC, SOX17, SP100, SP140L, SPAG1, SPANXN3, SPARC, SPART, SPATA32, SPATS2, SPDEF, SPDL1, SPECC1, SPOCK1, SPRY1, SPTAN1, SPTBN1, SQOR, SRFBP1, SRGN, SRP54, SRPX2, SS18, SSC5D,
SSR3, ST18, ST20-MTHFS, ST3GAL5, ST6GAL2, ST6GALNAC1, STAT1, STAT2, STAT3, STAU1, STC2, STIM1, STK24, STK26, STK36, STK38L, STK39, STK4, STS, STT3A, STT3B, STX11, STX12, STX16, STX17,
STXBP2, STXBP6, SULF1, SULT1A1, SULT1B1, SULT1E1, SUMF1, SUMF2, SUPT6H, SUSD1, SUSD6, SVEP1, SWI5, SYNE1, SYNE2, SYNGR1, SYNJ1, SYNPO, SYNPO2, SYT14, SYT15B, SYT4, TAB2, TAC4, TAF13,
TAGLN, TANC2, TAX1BP3, TBC1D2, TBL1XR1, TBX15, TBX18, TBX20, TCAF1, TCEAL4, TCF7L2, TCTA, TDRD7, TEAD1, TENM2, TES, TEX2, TEX38, TFAP2A, TFAP2C, TFEB, TFPI2, TGFB2, TGFBI, TGFBR2,
TGM2, TGOLN2, TH, THBS1, THEM4, THG1L, THNSL2, THSD4, TIAM1, TIPARP, TIPE3, TK2, TLR3, TLR4, TM2D2, TM6SF1, TM7SF3, TMCO1, TMED4, TMED7, TMEM106A, TMEM156, TMEM164, TMEM165, TMEM171,
TMEM175, TMEM178A, TMEM178B, TMEM234, TMEM41A, TMEM44, TMEM45A, TMEM50A, TMEM59, TMEM59L, TMEM87A, TMEM87B, TMPPE, TMPRSS4, TMT1A, TMTC1, TNFAIP6, TNFRSF10B, TNFRSF11B, TNFRSF12A, TNFRSF21, TNIK, TNS1, TNS4, TOM1,
TOM1L1, TOM1L2, TOR1AIP2, TOR1B, TPBG, TPM1, TPM2, TRAM1, TRAM2, TRANK1, TRAPPC10, TRAPPC8, TRIM14, TRIM21, TRIM22, TRIM23, TRIM56, TRIM58, TRIM61, TRIM62, TRIO, TRIP4, TRPC4, TSC22D3, TSPAN13,
TSPAN14, TSPAN3, TSPAN8, TSPYL4, TSTD1, TTC19, TTC39B, TTC7A, TTLL12, TTLL3, TTYH2, TUBA1C, TUBB2A, TUFT1, TULP4, TXNDC12, TXNIP, TXNRD1, TYRO3, UAP1, UBASH3B, UBE2G2, UBE3C, UBL4A, UBXN2A,
UBXN2B, UCHL1, UCK2, UGCG, UGT2A1, ULBP2, ULK2, ULK4, UNC13B, UNC13D, UNC5B, UNC5C, URB1, URB2, UROS, USB1, USP18, USP32, USP40, USP48, UTP14A, UXS1, VANGL1, VANGL2, VCAN,
VCF1, VDAC1, VDR, VEPH1, VIPR1, VMP1, VPS25, VPS33A, VSIG2, VSIR, VSTM2L, VWA2, WBP1L, WDR1, WDR20, WDR75, WNK4, WNT2B, WSB2, WT1, WTIP, WWC2, XAF1, XBP1, XXYLT1,
XYLT2, YARS1, YBEY, YES1, YIPF5, YRDC, YTHDC2, YTHDF3, YWHAZ, ZBTB16, ZBTB18, ZBTB38, ZDHHC17, ZDHHC5, ZFHX3, ZFHX4, ZFP36L1, ZFPM2, ZG16B, ZMAT3, ZNF106, ZNF121, ZNF154, ZNF175, ZNF185,
ZNF215, ZNF274, ZNF302, ZNF334, ZNF417, ZNF426, ZNF429, ZNF433, ZNF44, ZNF462, ZNF480, ZNF597, ZNF641, ZNF721, ZNF75A, ZNF772, ZNF79, ZNF827, ZNF850, ZNFX1, ZNG1A, ZXDB
